Interleukin-1 beta_mouse_embryonic fibroblasts_GDS2641_ligand:57
Mus musculus, Enrichr library Ligand Perturbations from GEO

Study: GDS2641
Set type: genes differentially expressed after treatment with a ligand
Resource: http://www.ncbi.nlm.nih.gov/geo/

Up-regulated or higher (208):
1200015M12Rik, 1200016E24RIK, Tcim, Mir100hg, 3930401B19Rik, 5930433N17Rik, 9130221J17Rik, 9430051O21Rik, A130040M12Rik, Acat2, Actb, Adamts1, Adamts5, Adgrl2, Adm, AI845619, Ankrd1, Arid5b, Arl4c, Atf3, Bach1, Bcl10, Bcl6, Bhlhe40, Bnc2,
Btg1, Btg2, Calr, Cavin2, Cbx3, Ccl2, Ccl20, Ccl7, Ccn1, Ccn2, Ccnl1, Cep170, Ch25h, Chordc1, Cited2, Col1a1, Csgalnact1, Csrnp1, Ctnnd1, Ctps1, Cxcl1, Cxcl2, Cxcl5, Dhcr7, Dnajb1,
Dnajb4, Dusp1, Dusp5, E430024C06RIK, Edn1, Eef1b2, Egr1, Egr2, Egr3, Ehbp1, Eif4a2, Ell2, Ereg, Errfi1, F3, Fas, Flrt2, Fmnl2, Fmr1, Fn1, Fos, Fosb, Fosl2, Fth1, Gadd45a,
Gadd45b, Gem, Gja1, Gli3, Gm12191, Gm13363, Ubb-ps, Gm4076, Gm5805, Gm6402, Gm8225, Gpbp1, H2bc4, Hace1, Hif1a, Hmgcs1, Hnrnph2, Hspa1b, Hspa8, Hsph1, Idh1, Idi1, Ier2, Ier3, Ier5,
Ifitm3, Ifrd1, Il1rn, Insig1, Irf1, Irs1, Jun, Kctd11, Kdm6b, Klf10, Klf6, Klhl9, Lgals1, Lif, Lifr, Lmo7, LOC100504128, LOC100504952, LOC100505027, LOC100505062, Lpar1, Lrch2, Lsm14b, Lyrm4, Malat1,
Man1c1, Map4k3, Marcks, Mcl1, Mdc1, Mdm2, Mex3b, Mgp, Mt2, Naca, Nedd9, Nfkbia, Nfkbiz, Noct, Nr4a1, Nrep, Pdk4, Phlda1, Pim1, Pip4p2, Plcb3, Plk2, Pmaip1, Pnrc1, Pphln1,
Ppp6c, Ptger4, Ptges3, Ptgs2, Ptma, Ptx3, Rab9, Rbm39, Rbms3, Rgs16, Rhob, Rnd3, Rnf111, Robo1, Rpl11, Rpl13, Rpl17-ps10, Rpl27a, Rpl3, Rpl31-ps12, Rpl31-ps17, Rpl38, Rpl7a, Rplp1, Rps12,
Rps13, Rps15, Rspo2, Scd2, Sdc4, Senp3, Sertad4, Sgk1, Skil, Slc25a25, Smad7, Spp1, Spry2, Srsf5, Ssr3, Synpo, Tasor, Tfdp1, Thbs1, Timp1, Tnfaip3, Trps1, Tslp, Tyw5, Ubc,
Vcam1, Vim, Wsb1, Ywhaz, Zfand5, Zfhx4, Zfp36, Zfp36l1

Down-regulated or lower (392):
Tcerg1, Etohd2, Ppic, Arl14ep, Hdgf, Stmn1, Samd4, Capn2, Rell1, Osbpl11, Daam1, Rras2, Hspd1, Sfr1, Lamp1, Snai2, Tuba1b, Hnrnpa0, Derl1, Zbtb6, Osbpl8, Rps6-ps4, Cct6a, Fhl1, Zc3h14,
Atp2b1, Zfp317, Myo1h, Tpm2, Cnn2, Tmeff1, Tgfbi, Dstn, Cep170b, Picalm, Vldlr, Vasn, Gm8894, LOC100504949, Nfe2l1, Atp6v0e, Prnp, Ypel5, Vasp, Rock2, Lratd2, 2310007O11Rik, Srsf2, Slc7a5, Tob2,
Zfp263, Mrpl44, Psmd6, Arl5a, Vhl, Serpine2, Atp5f1b, Mtmr6, Clic4, P4hb, Psat1, Zfas1, Mbd6, Gm2897, Prdx4, Crls1, Ctbp1, Nme2, Denr, Snhg6, Cnppd1, Gm8203, Kctd9, Larp4b, Rrn3,
Zbtb14, Nupr1, Dync1li2, Fbxl5, Slc25a24, Otud4, B4galt1, Glce, Lonrf1, Myo1c, Oga, Ddr1, Pgrmc2, Slc30a4, Atf4, Rnase4, Gjb2, Snrnp40, Zfp110, Mff, Maged2, Isg20l2, Pi4k2b, Dnaja3, Sipa1l2,
Pmepa1, Mfap5, Rps28, Ice1, Dyrk2, Jade1, Sorbs1, Plpp1, Ppp4r2, Ptcd1, Trim35, Ssh1, Chsy3, Tubb2a, Ppp2r1a, D030056L22Rik, Rhou, Kpnb1, Eif2s2, BC005537, Actr3, Fermt2, Mat2b, Oxsr1, Col4a1,
Siral2, Ldha, 2610008E11Rik, Cd24a, Eif1a, Marcksl1, Ikbip, Mrps18c, Cyb5r1, Il11, Fubp3, GM3601, Lgalsl, Rpl7, Abcg2, Iqgap1, Prdx5, Gcsh, Loxl1, Eif3f, Adam19, Zbtb33, Kmt5a, Lrrfip1, Enah,
Cdk8, Hapstr1, Thap12, H2az1, Phf13, Tubb2b, C1qbp, Pde8a, Gnb4, Arl1, Kctd6, Nckap1, Sfxn3, Kdm2b, Soat1, Tomm20, Ap3s1, Tgfb3, Fyn, Blcap, Hacd1, Fus, Ets2, Tnfaip1, LHFP,
Atxn1, Timm8a1, Chac1, Rab33b, Ywhah, Col6a1, 2410006H16Rik, Rpl10a, Heca, Ccar1, Fsaf1, Rbbp7, Paics, Efnb1, 9430025N12Rik, Cstb, Otud7b, Degs1, Tlcd5, Hadh, 2510039O18Rik, Sephs2, Kctd10, Bgn, 1110038B12Rik,
Tnfrsf11b, Rbak, Pls3, Naa20, Hmgn1, Txnip, Kctd20, Uba6, Gm15867, Ctxnd1, Gpr176, Rps27a, Rpl23a, Slc6a9, Fem1b, Rnf149, Gm10269, 2310076G05Rik, Fam3c, Gar1, Ccn4, Neat1, Acsl4, Mrm1, Mat2a,
Cd81, Tspyl4, Timp3, Zfp26, Larp1, Tmem123, Eef2, Luc7l3, Cdca4, Tstd2, Gpc1, Cnn3, Pdgfc, Cnst, Zcchc10, Tdg, Snrpe, Ei24, Osbp, Rasa2, Prkci, Laptm4a, Rpn1, Ccdc80, Ubald2,
Oaz1, 5830408B19Rik, Aldh18a1, Mdfic, Tjp1, Furin, Rrs1, Slc20a1, Tmub2, Esyt2, Usp6nl, Ckap4, Mex3c, 1700123O20Rik, Tmod1, Sco1, Rsbn1, Snhg1, Anxa3, Hivep1, S100a4, Tpm4, Nptn, Nemf, Zfc3h1,
Msl2, Mak16, Ftl2-ps, Adnp, Brk1, Ctif, Rhoc, Lpp, Smim13, Hbegf, Syncrip, Prkg2, Cxcl14, Psmd8, Col5a2, Pgrmc1, Atp5mc3, Gnai3, Gm3150, Kdelr1, Ddit4, Gars1, Flna, Arpc5, Atp13a3,
Psph, Pgk1, Zbtb18, Erh, C78339, Lrrc8a, Cpsf4, Arpc2, Niban2, Pdcd4, Bahd1, Asns, Slc41a2, Gpt2, 4633401B06Rik, Ugdh, Zbtb43, Aif1l, Dlx2, Pcnp, Mettl6, Csrnp2, Hmgn2-ps1, Slc1a4, Chmp1b,
Ifnz, Zfp251, Actg2, Qtrt2, Fkbp9, Cd44, Smim15, Mxra7, Pdlim5, Rheb, Jdp2, Zfp955a, Msrb3, Commd10, Tnfaip6, Cox6a1, Vdac3, Dcaf10, Akap12, Atp6ap2, Plec, Pck2, Sdhd, Arfip1, Cav1,
Snhg12, Pappa, Sgtb, LOC106740, Myl6, Snord47, Itpripl2, Pttg1ip, Klf16, Zc3hav1l, Sgms2, Trim59, Tprg1l, Myh10, Serpine1, Ran, Anxa1, Mthfd2, Uap1, Ajuba, Gm5643, Mettl9, Taf9-ps, Birc5, Foxc2,
BC094435, BC010981, Vkorc1l1, Pdgfa, Grem2, Rps4x, Rhoq, Cdkn1b, Cry1, D030063E12, Capza2, Zfp87, Ltbp2, Hnrnph1, Ero1a, Nars1, Col4a2
